Organism: Rattus norvegicus
Source: Enrichr library DrugMatrix
Set type: genes differentially expressed in rat or human cells and tissues after a compound
Resource: https://ntp.niehs.nih.gov/drugmatrix/

Up-regulated or higher (292):
Abtb2, Acacb, Acads, Actn2, Adamtsl4, Adprhl1, Adra1b, Agrn, Akap17a, Akap4, Akap8l, Akt2, Alpk3, Anapc5, Apol9a, Apoo, Araf, Arhgap21, Asic3, Atad1, Atp13a1, Atp5f1a, Atp5f1c, Atp5mc1, Atp5mc2,
Atp5mc3, Atp5po, Baat, Bach1, Banf1, Bgn, Bsg, C17h6orf62-ps1, C1qa, C1qb, C1qc, C2, Canx, Cavin1, Cbx6, Ccdc80, Ccl6, Ccng1, Ccnt2, Cd36, Cd74, Cep85, Cggbp1, Chrna1, Chst10,
Cisd1, Ckm, Clcn1, Clic4, Clic5, Clpx, Cltc, Clu, Cmtr1, Coa5, Col4a1, Col4a5, Col6a1, Copa, Cox18, Cpeb4, Crat, Cryab, Cs, Ctbp1, Ctdsp1, Ctss, Cxcl9, Cyp26b1, Dab2ip,
Dapk1, Dennd5a, Dhrs1, Dsp, Dusp7, Egln1, Egln3, Ehd1, Eln, Ergic1, Esd, Etnk1, Ezh1, Fermt2, Fhl2, Fth1, Fxr2, Gabarap, Ghdc, Git1, Gja1, Glul, Got2, Grn, Gstp1,
Hand1, Hdac7, Hectd1, Helz2, Hmga2, Hrc, Hsf1, Hspa8, Hspb6, Hspb7, Icam1, Ifit2, Ifit3, Igfbp6, Immt, Inpp5a, Irf7, Irf9, Isg20l1, Itgb1, Itm2c, Ivns1abp, Jup, Kcnk3, Klf15,
Pnp, Kmt2b, Kmt5a, Lamb2, Lamp1, Larp4b, Ldhal1, Lgals3bp, LOC100910973, LOC120101643, LOC690109, Lrp1, Lsm14a, Ltbp4, Lyz2, Mag, Map1a, Mavs, Mgat3, Mgp, Micos10, Mims1, Mlip, Mmrn2, Mrps5,
Mtus1, Mybpc3, Myh11, Myh9, Myl3, Mylk3, Nap1l4, Ndrg4, Ndufa5, Ndufaf8, Ndufb5, Ndufs2, Ndufv2, Nedd4, Nexn, Nisch, Nnt, Nptxr, Nr0b2, Oas1k, Ogt, Oxa1l, P4hb, Pabir1, Pacsin2,
Pcca, Pcsk7, Pde4dip, Pdk1, Pdk2, Pecam1, Penk, Pfdn1, Pgap6, Phospho1, Plat, Plcg1, Plec, Pln, Pls3, Pnpla2, Pnrc1, Poglut3, Popdc2, Ppfibp1, Ppp1ca, Ppp1cb, Ppp1r18, Ppp1r3c, Prodh1,
Prph, Prr13, Psmb10, Psmb9, Psmd11, Psmd2, Psme4, Tep1, Ptpn11, Pts, R3hdm2, Rab11b, Rai14, Rbm39, Rcan2, Rere, Retsat, Rexo4, Rhoa, Rnasek, Rnf10, Rnf114, Rpl10, Rpl23, Rpl29,
Rpl6, Rps17, Rsad2, RT1-Da, RT1-DMb, Samd9, Sdcbp, Sec31a, Selenop, Serping1, Sert1, Sesn1, Sh2b1, Shank3, Shisa5, Slain2, Slc12a7, Slc25a3, Slc2a4, Slc38a2, Slc4a3, Slc6a8, Slco2b1, Smpd1, Snx3,
Snx33, Son, Sorbs1, Sorbs2, Xdh, Sparcl1, Sptbn1, Src, Stard7, Stat1, Stat2, Stat3, Sts, Tagln2, Tcp11l2, Tgm2, Tjp1, Tln1, Tmed9, Tmem256, Tns1, Tpm1, Trim28, Trim63, Trim72,
Tyrobp, Ube2l6, Ube2r2, Ucp2, Unc5a, Uqcrh, Uso1, Usp18, Vdac3, Vegfa, Vwf, Wars1, Wbp2, Wipf3, Ypel3, Zfp142, Zfp36l1

Down-regulated or lower (308):
Gnb1, Coq7, Acsl1, Nsa2, Hmgn1, Acta1, S100a13, Gclm, Sparc, Mrpl28, Slc4a1ap, Timm21, Prdx2, Fkbp1a, Ibsp, Atp2b1, Hspe1, Gpr21, Bzw1, Gsta2, Dnajc15, C7h8orf82, Sdf4, Plpp3, Timm10,
Igfbp5, Qki, Trap1, Pacc1, Mrps12, Mrpl43, Ddx6, Rab11a, Mtarc2, Camk2g, Rps6, Smim7, Ndufs7, Tpt1, Pecr, Cavin3, Acta2, Pmp22, Tnfrsf12a, Spop, Fam162a, Mrps35, Cd63, Pfdn5, Psma6,
Mrpl11, Klhl41, Fh, Sh3bgr, Lmcd1, Nfib, Arl2bp, Alb, Churc1, Tcea3, Tceal9, Laptm4b, St3gal6, Lman1, Rps10, Swi5, Mef2a, Bzw2, Pola2, Pla2g5, Psma4, Scp2, Kdelr2, Etf1, Tarbp2,
Ndufb8, Ywhah, Plpp7, Decr1, Fam120a, Rps20, Btbd1, Use1, Ndufb11, Pklr, Mpc1, Adamts1, Sdhb, Akr1b1, Acot13, Mdh2, Park7, Macrod1, Csrp3, Msrb1, Coq3, Cox14, Sult1e1, Fmc1, Ltap1,
Ppp3ca, Calm2, Rpl12, Uqcrc2, Ldb3, Hspa5, Cacna2d1, Rps8, Hprt1, Mrps14, Suclg1, Ehd4, Cmbl, Alas2, Tnfsf12, Lage3, Habp4, Gpc1, Grpel1, Fam111a, Lias, Tbca, Snw1, Tppp3, Mrps23,
Pdk4, Doc2g, Mrps7, Ttc1, Rps11, Ccdc141, Gadd45a, Asb8, Xpo7, Atf3, Itgb1bp2, Trappc5, Mdh1, Anapc11, Cox5a, Glod5, Cops4, Sar1b, Pdlim3, Psmd6, Ppa1, Alas1, Ctnnal1, Ndufb10, Bpnt1,
Rpl32, Psmc2, Psmc1, Lrpprc, Atp6v1a, RGD1564906, Mrpl45, Mrps30, Hspb3, Gpx3, Rhoc, Rps19, Prps1, Bri3, Mrpl18, Bola1, Btg2, Sub1, Cnn3, Hacd1, Purb, Acadvl, Hnrnpk, LOC685548, Tspan3,
Lgals1, Mrpl27, Eif5b-ps1, Acaa2, Mfap5, Spink8, Folr1, Wdr1, Tmcc2, Dnpep, Fam76a, Cdc50a, Hadh, Mrpl16, Cops9, C18h18orf32, Scn7a, Selenoh, Pdia3, Fyttd1, Itpa, Plaat3, Tspan12, Selenof, Mrps24,
Cdc42, Cox7a2l, Mtx2, Mmp2, Mrpl32, Anxa1, Tubb4b, Dcn, Nlgn2, Zeb1, Slc25a4, Ndufaf3, Tmem14c, Gfm1, Aqp7, Tfrc, Echdc2, Lum, Ciao2b, Sox18, Acy1, Phb2, Ppif, Nme2, Mrpl17,
Pdp1, Mrps31, Dram2, Bckdhb, Bcas2, Cxxc5, Cox8b, Mrpl42, Klc1, Rpp14, Ola1, Gbe1, Psmc4, Itga7, Actr10, Raly, Fam98a, Apln, Dhrs7c, Nrep, Hccs, Tigar, Oxr1, Eif5, Lamtor2,
Get4, Mterf4, Lynx1, Ddc, Pgk1, Mrpl15, Tmem126a, Nedd8, Fuom, Acadl, Tmem38a, RGD1563521, Tsc22d4, Mrps9, Snrnp27, S100a16, Atp5pb, Xirp1, Cpt1b, Pitpnb, Psmb3, Washc3, Bhlhe41, Fbxw5, Neurl2,
Il6st, Timm17a, Pmpca, Emc2, Ndufa10l1, Babam2, Klf6, Tle5, Sod1, Galnt2, Pxmp2, Bola3, Pgam1, Tmem11, Cycs, Wdr18, Idh3g, Dnaja2, Smad5, Ndufb7, Fahd2a, Fundc1, Cav3, Adora3, Timm23,
Vps29, Urod, Rbbp7, Vim, Cpne3, Uqcc2, Smap2, Tmem222

Gene list: Furan-24 mg/kg in Corn Oil-Rat-Heart-1d
